Organism: Homo sapiens
Source: Harmonizome dataset LINCS L1000 CMAP CRISPR Knockout Consensus Signatures
Set type: gene perturbation
Association: gene-gene associations by differential expression of gene A following perturbation of gene B
Measurement: gene expression by L1000 assay

Increased expression (250):
SSBP2, TCF4, COPS7A, RNASE1, SRC, CFH, CDCA4, SPRED2, TFPI, SELENOP, CPVL, ADH1B, ADH1C, ENPP2, COL3A1, CD36, OLFM1, SDC2, METRN, SOX11, CST3, RPA3, CPS1, RBM3, DNAJA3,
FMO3, GLUL, PBX1, CRIP2, CLU, SUB1, LAPTM4B, TAGLN2, IGFBP2, IMPDH2, HNMT, HHEX, CA2, FAM3C, PRMT1, A2M, ALPL, DPYD, NDRG2, SPINK2, FGFR3, PDE2A, WDR7, CTNNAL1, C1QA,
EHHADH, GANAB, NR2F1, FXYD6, DUT, FABP7, PHB2, TMSB15A, PLPBP, TAF9B, CPB2, NES, CD52, EPAS1, FABP4, PLEKHF2, LMO2, CHEK2, IQGAP2, GGH, FUCA1, C4BPA, BTBD3, RNF138, PLTP,
NCAPH, FKBP1B, LANCL1, PTPRZ1, GATM, C1R, CFHR2, CRK, FKBP5, EDN3, SIVA1, FSD1, TMEM204, TFR2, CD302, DHRS11, B3GNT1, MEF2C, ERGIC3, SPC25, ORC1, RFC2, LCP1, ADORA2B, DHRS3,
CHN1, CD40, NUDT21, MT1E, BST2, MCUB, NRGN, HAT1, SPARCL1, GARS1, SUCLG2, PDIA3, PMP22, SMAD2, PLK1, DNASE1L3, HEY1, SERBP1, PSMC3, HSD17B2, GBA1LP, ITGAE, FBL, CCL19, SMARCD2,
CYBRD1, TXNL1, EREG, AKAP7, KIF20A, DMAC2L, HSD11B1, SCRG1, RPS6KA5, PIGN, PSMD3, HADHA, CSRP3, STAT3, U2AF1, RHOA, CP, DCXR, PPA2, GPM6A, EIF3I, CD163, BIRC5, KLF9, RLIG1,
S100A2, C1QB, ANXA10, LMAN1, ERF, TTR, SERPINA3, GAMT, SPARC, PGC, RPRD1A, ZNF395, FMO5, GNA11, CXCL13, GCG, WASHC4, IFT52, NTRK2, LEPR, FIS1, RMI1, WDR76, FKBP10, CDCA3,
ABHD10, CCNA2, GSTA1, ACTB, SERPIND1, OIP5, TPI1, NMU, PRPF19, IDE, LZTFL1, SNRPD2, GCHFR, QKI, SNX5, DPYSL3, SLC26A2, NSL1, POLE2, HPF1, NME7, AKR7A2, CYFIP1, ZCCHC2, RBBP4,
CDC6, LDB2, PRKD3, EIF4A1, AQP4, ESD, PDP1, APOC3, LMNB1, ACP5, PPP1R3C, TMEM70, ATF1, MSL1, UAP1, TPGS2, SMAD4, KIF18A, ADO, RAPGEF5, ZNF24, PON3, SRSF1, COQ2, PDZD2,
POLA2, HOXB2, TSC22D1, CNN3, BCL6, CDK1, SNRPB, PCSK6, PMF1, DRAM1, PEX2, SLC16A1, ADH1A, RNASEH2A, NID1, ADCY3, PSMB4, FGG, F13A1, NXT2, PSRC1, GSTT1, DEPP1, DNAAF2, SLC22A4

Decreased expression (249):
CHAC1, LCN2, PDZK1IP1, ASS1, CXCL8, CX3CR1, S100A8, S100A11, PERP, CDKN1A, CRYAB, STEAP1, S100A9, EPCAM, HSPA1A, HSPA6, PYCARD, HMOX1, DSP, CXCL5, S100A12, CXCL1, NDRG1, PCP4, CEACAM6,
PGGHG, KLK10, PIEZO1, HSPA2, IPO13, TFPI2, PLAAT3, STK38, LEF1, ANXA3, VEGFA, MINK1, CEACAM5, CEMIP, CDH1, TTC39A, SERPINA1, PI3, QPCT, CRISPLD2, TFF1, NAV2, H2BC5, COL9A2, DDIT3,
MVP, SAT1, NID2, LXN, P3H2, TUBB2A, CD55, CITED2, KLK11, PRUNE2, SPON2, HTRA1, CEACAM1, OGA, MMP7, ITGAM, CASP10, ACP3, PHLDA2, STK10, MICAL1, OLFM4, MYO6, MCM2, SLC38A1,
SLC7A5, IFI6, CTSD, HSPB8, ABCC1, NOTCH2NLA, NPTX1, CST1, FCGR3B, CALB1, CEP15, ELF3, UPP1, KYNU, ZC3HAV1, RBM47, INHBA, NEDD9, TNFRSF10B, AOPEP, TPD52L1, ECM1, CSGALNACT1, AOC1, NVL,
DDAH1, TRIM29, PLXNC1, NSUN5P1, ASNS, BTF3P11, KLK2, GDF15, SLC6A14, H2AC6, HSPH1, NEBL, CA12, NSUN5, ALOX5, CCND3, PTK2B, KCNJ16, HSPB1, RND3, KLK3, ADAMTS1, SMS, LAMB1, TAP1,
TARP, ATF3, REXO2, STC1, WSB1, CXCL3, AKR1C2, SPATA20, FERMT1, YPEL5, MATN2, LAMC2, CAPN3, RAP1GAP2, PLIN2, VSNL1, GADD45A, PYGB, PNN, C2CD2, MX1, MLLT3, S100P, NADSYN1, NKG7,
DNAJB2, RABEP2, CDH17, NPIPB3, PXDN, AAMDC, EPS8L2, ZNF185, CAV1, SYNE3, OSBPL10, SPG7, FCN1, GAS6, GJA1, GCNT3, ISG20, ZFP36, TIMM22, PDZRN3, TM4SF1, CCN2, CLCN7, NAV3, VIL1,
TUBB2B, ERCC5, AMACR, ALDH2, ATP6V0E1, KRT81, CARMIL1, ZNF160, PXN, IER5, NEAT1, ZNF721, ANXA1, HBD, KLRK1, SLC12A2, BAG3, DUSP6, HGD, PLS3, LGALS3, DCT, WDR26, AMOTL2, NCF2,
BTG2, OGFRL1, MICAL2, BPGM, ARHGEF18, AKR1B1, CNTN1, GPSM3, FLRT3, PFKP, IGF2R, GPX2, KDM5D, GMPR, RALB, HOMER3, LAMA3, UBE2L6, CD46, WWC3, IRF1, TUFT1, AKR1C1, NR2C1, KRT14,
JUP, WFDC1, SLC7A1, ABLIM1, IL11RA, STC2, FXYD2, CD37, RHBDF2, ANK2, MAL, S100A10, GULP1, C1GALT1, KRT15, OFD1, RFX5, ATP10B, PILRB, FBXW12, ZMYND8, CXADR, NEU1, MID1

Set: CXXC5
CXXC finger protein 5.  (NCBI Entrez Gene Database, 51523)
Link: https://ncbi.nlm.nih.gov/gene/51523
